Goserelin (acetate)_Hs 766T
Homo sapiens, Harmonizome dataset Tahoe Therapeutics Tahoe 100M Perturbation Atlas

Goserelin (acetate) perturbation in Hs 766T cell line (Tahoe Therapeutics)

Set type: drug perturbation
Association: gene-drug perturbation associations by differential expression of gene following drug perturbation
Measurement: gene expression by RNA-seq

Increased expression (100):
- HIVEP2 (HIVEP zinc finger 2)
- MBNL1 (muscleblind like splicing regulator 1)
- INTS6 (integrator complex subunit 6)
- CD55 (CD55 molecule (Cromer blood group))
- FNDC3B (fibronectin type III domain containing 3B)
- ASPH (aspartate beta-hydroxylase)
- MYH9 (myosin heavy chain 9)
- VCL (vinculin)
- PRELID2 (PRELI domain containing 2)
- BCAR3 (BCAR3 adaptor protein, NSP family member)
- SMAD3 (SMAD family member 3)
- NRIP1 (nuclear receptor interacting protein 1)
- PDLIM5 (PDZ and LIM domain 5)
- ITGA2 (integrin subunit alpha 2)
- DST (dystonin)
- SEPTIN9 (septin 9)
- HNRNPA2B1 (heterogeneous nuclear ribonucleoprotein A2/B1)
- CEMIP (cell migration inducing hyaluronidase 1)
- KLF5 (KLF transcription factor 5)
- FOXO1 (forkhead box O1)
- GPRC5A (G protein-coupled receptor class C group 5 member A)
- MACF1 (microtubule actin crosslinking factor 1)
- AHNAK (AHNAK nucleoprotein)
- LMO7 (LIM domain 7)
- DSCAM (DS cell adhesion molecule)
- LUZP1 (leucine zipper protein 1)
- SLC5A3 (solute carrier family 5 member 3)
- FN1 (fibronectin 1)
- ST3GAL6 (ST3 beta-galactoside alpha-2,3-sialyltransferase 6)
- CAPRIN2 (caprin family member 2)
- EFNA5 (ephrin A5)
- TBC1D8 (TBC1 domain family member 8)
- H1-0 (H1.0 linker histone)
- AOPEP (aminopeptidase O (putative))
- DOCK5 (dedicator of cytokinesis 5)
- HSPA8 (heat shock protein family A (Hsp70) member 8)
- NAB1 (NGFI-A binding protein 1)
- BCL2L1 (BCL2 like 1)
- ACTN1 (actinin alpha 1)
- CLIC4 (CLIC family member 4)
- YBX3 (Y-box binding protein 3)
- APLP2 (amyloid beta precursor like protein 2)
- FOXP1 (forkhead box P1)
- ASXL1 (ASXL transcriptional regulator 1)
- MDM2 (MDM2 proto-oncogene)
- ARHGAP21 (Rho GTPase activating protein 21)
- RERE (arginine-glutamic acid dipeptide repeats)
- SMYD3 (SET and MYND domain containing 3)
- SEMA3C (semaphorin 3C)
- BLCAP (BLCAP apoptosis inducing factor)
- MSN (moesin)
- CUL4B (cullin 4B)
- ANO6 (anoctamin 6)
- ARRDC3 (arrestin domain containing 3)
- RALY (RALY heterogeneous nuclear ribonucleoprotein)
- LAMC1 (laminin subunit gamma 1)
- IQCJ-SCHIP1 (IQCJ-SCHIP1 readthrough)
- STAT1 (signal transducer and activator of transcription 1)
- NDE1 (nudE neurodevelopment protein 1)
- APP (amyloid beta precursor protein)
- CTBP2 (C-terminal binding protein 2)
- PPFIBP1 (PPFIB scaffold protein 1)
- RPL14 (ribosomal protein L14)
- RIN2 (Ras and Rab interactor 2)
- CTNND1 (catenin delta 1)
- VPS13B (vacuolar protein sorting 13 homolog B)
- OSBPL3 (oxysterol binding protein like 3)
- ELL2 (elongation factor for RNA polymerase II 2)
- NPM1 (nucleophosmin 1)
- PDE4D (phosphodiesterase 4D)
- SMG1 (SMG1 nonsense mediated mRNA decay associated PI3K related kinase)
- VMP1 (vacuole membrane protein 1)
- PICALM (phosphatidylinositol binding clathrin assembly protein)
- GBP2 (guanylate binding protein 2)
- AKAP13 (A-kinase anchoring protein 13)
- PITPNC1 (phosphatidylinositol transfer protein cytoplasmic 1)
- ERRFI1 (ERBB receptor feedback inhibitor 1)
- ELF2 (E74 like ETS transcription factor 2)
- ETS2 (ETS proto-oncogene 2, transcription factor)
- EXT1 (exostosin glycosyltransferase 1)
- SOX13 (SRY-box transcription factor 13)
- ARHGEF12 (Rho guanine nucleotide exchange factor 12)
- GOLGB1 (golgin B1)
- IMMP2L (inner mitochondrial membrane peptidase subunit 2)
- ATP11C (ATPase phospholipid transporting 11C (ATP11C blood group))
- SOD2 (superoxide dismutase 2)
- PPP3CA (protein phosphatase 3 catalytic subunit alpha)
- ANKRD33B (ankyrin repeat domain 33B)
- TJP1 (tight junction protein 1)
- TRIP12 (thyroid hormone receptor interactor 12)
- WAC (WW domain containing adaptor with coiled-coil)
- ATM (ATM serine/threonine kinase)
- RALGAPB (Ral GTPase activating protein non-catalytic subunit beta)
- OGT (O-linked N-acetylglucosamine (GlcNAc) transferase)
- RALGAPA2 (Ral GTPase activating protein catalytic subunit alpha 2)
- ARHGAP29 (Rho GTPase activating protein 29)
- BRIP1 (BRCA1 interacting DNA helicase 1)
- CDC42BPA (CDC42 binding protein kinase alpha)
- CAMSAP2 (calmodulin regulated spectrin associated protein family member 2)
- HMGA2 (high mobility group AT-hook 2)

Decreased expression (100):
TIMP3 NDRG1 IL1RAPL1 GAPDH IGF2 HSP90B1 PTMA S100A10 ABI3BP DPYD HSPG2 EMP1 ANO1 SLC35F3 FTH1 ERO1A ESYT2 TMSB10 PGK1 ALCAM MBOAT2 CAV1 GNAS ENO1 POTEF
TPT1 KCNMA1 PPDPF SULF1 S100A11 HM13 GRB10 PODXL LDHA RPS13 RPLP1 RPS25 FUT8 SPINK5 PDIA3 S100A2 ADAMTS6 TMSB4X HMGA1 CALB1 SH3BGRL3 SULF2 LOC112694756 RPL8 ARPC5
FTL F3 RPS6 RPL36A P4HA1 PPARG RPL35A IFITM3 VDAC1 MUC5AC HSPA5 ANXA1 CSTB ASAP1 LAMA5 RPS8 RPS24 ANKIB1 ZMYND8 COL17A1 PKM FOSL1 S100A6 CD44 C4BPB
LMAN1 EIF2S2 NAMPT TPM4 FLNB DSTN RPL23 GOLGA4 EFHD2 IBTK DLG1 EZR DDX60L RSF1 P4HB CSNK1E MYO10 CDK6 ITGA6 FNDC3A MMP14 ITGB4 RPL27A SIPA1L3 NAV2
